Organism: Homo sapiens
Source: Enrichr library Proteomics Drug Atlas 2023
Set type: proteins whose abundance changes after treatment with a compound
Resource: https://www.nature.com/articles/s41587-022-01539-0

Up-regulated or higher (144):
MARK2, GCH1, SON, STARD5, LYST, UBAP1, CNOT8, TMEM200A, PLIN2, ERICH5, S100A2, MEST, NAPEPLD, FAM221A, ABHD15, CDK14, PHLDB3, ALG13, PCBP4, UBE2G2, KIAA0825, DNAJB5, MAML1, SAMD4A, ADAMTS7,
ERVK3-1, LOXL2, PIAS3, STARD9, DUSP6, POLR2L, KLHL15, ODC1, HERPUD1, SLC16A7, TBC1D13, BDNF, RNF111, AHI1, CDC25B, TIMP2, CALB2, TNFRSF12A, VHL, MCTP2, MNT, BBS4, RUBCN, ACTN4, SLC6A8,
CYP51A1, ACD, KLHL18, PNPLA2, CCND3, IQCJ-SCHIP1, POLR2I, PRDM4, MYT1, COL11A1, LZTS1, MED26, ARHGEF37, TPM4, ARFIP1, ALAS1, PEG10, F2RL1, FBXO45, ACAP3, ABCA7, MGA, PMS1, ZMYM5, COL6A3,
UCHL5, NECTIN3, MYLK, TOPORS, ZSCAN25, DEGS1, SPRED1, ZC3H7B, SRGAP3, STOM, ATG12, CNTROB, SLC38A2, AP1S2, TRAF5, FAM133B, SH2B2, RGN, LEPROTL1, NCOA6, CAB39L, SPOPL, KLHL24, TUBAL3, RAB26,
DOHH, KIAA0586, ARHGEF39, ADGRF1, LRP1, LSM5, ABCC9, VIM, BSDC1, PRKCB, SLC25A14, MCPH1, ZNF408, F2R, SPIDR, PKM, FAR1, TBC1D14, USP31, USP53, CERK, ZNF675, ATF2, TNFRSF1A, TMEM242,
F3, PLEKHA8, PIM1, SDCCAG8, ABHD5, ZNF787, SYNE3, BCL2L12, NR2F2, SYNGAP1, RARG, CLIP4, SMURF1, FAM76A, LAMA1, DUSP22, NAIF1, GCNT1, ARL16

Down-regulated or lower (140):
KLF5, BEND7, FLNB, DHRSX, INAVA, ISCA2, COMMD7, GPATCH3, ZNF274, ZSCAN32, PLXNB1, PLA2G6, RBL2, MR1, GEMIN2, VPS37C, NR4A2, ZEB1, TMOD2, PREX1, UBTD2, CALD1, ZNF440, TMEM39B, CLCN5,
ACE, ARHGAP23, XIRP2, RAB11FIP4, CETN1, LINS1, CCDC110, ALG12, MKNK2, FUNDC1, TMEM263, ELF3, ZNF227, TOR4A, SPATA13, ADCY10, FTL, MYH13, TTLL4, BBS1, ATP6V0A1, TBX3, CPLANE1, ABHD4, ZDHHC8,
CACNA2D2, JDP2, SBSN, TUSC2, FADS1, DUS4L, PTPRD, SLC20A2, PEX13, CPEB2, CDKN1B, TTC9C, ZFP36, TMEM222, HCFC2, RAB27B, ACTR1B, BBS2, COX7A2, ZNF446, ARSK, PLEKHG5, MID2, CNEP1R1, BRSK2,
SRD5A3, RCAN3, SERINC1, UVRAG, RNF13, TPM1, CBARP, HECTD4, CLTA, FAM161A, ZNF354B, PMS2, CRTC3, LIME1, TMEM129, RABIF, TTC9, IRF9, DOLPP1, SNRPC, CPE, NME6, SLC30A6, DMD, KSR2,
FZD3, FBXL4, HS6ST1, PAH, CCNG1, SLC29A2, DEDD, FAM120C, LIPA, SOX13, PET117, ELK4, THAP1, NPHP3, AMPD1, TAF4B, CREBZF, BTN2A1, SSH2, ZBTB4, WIPI1, AMACR, AZGP1, KCTD12, PPP1R26,
COL17A1, SERAC1, DMTN, LRRC8B, TMEM120A, ADPRH, KMT2B, MFSD6, SNAPC3, RAB28, SLC41A2, ADIRF, GRAMD2B, PRPF40B, ICOSLG

Gene list: SB-222200
